Organism: Homo sapiens
Source: Enrichr library LINCS L1000 Chem Pert
Set type: genes differentially expressed after treatment with a drug or compound
Resource: https://clue.io/

Up-regulated or higher (117):
HLF SH3BP5 CTRL C1QA GPR107 ATP11A CDKN2A CARMIL1 GABRA3 MPIG6B ATP2B1 DKK3 MAMLD1 ACAP1 DDX28 CTBP1 BTN2A2 CREB1 REG1CP POU5F1P4 CFH GULP1 ARHGAP28 DDIT4 AQP1
NOTCH1 CCL18 DDAH2 ABCA4 ATP1A1 JPT2 HEMK1 NOS3 FAM149B1 PPIL2 ATP2C1 OSGIN1 CACNG5 APOO GYS1 ANXA4 LAP3 CXCL13 ATP6V0E1 FAM234B PMP22 CD6 F7 HCG4B SPAG7
HDAC6 SMC1A CRNN ANGPTL2 CLCN7 IL4R CHD8 GTSE1 BAZ2A CA5BP1 VWA7 UBQLN2 AMDHD2 CA4 ASAP3 EPS8 GGA2 HNF4G AIMP2 GOLGA2 CCL25 CA12 APMAP CLDN7 AKIRIN2-AS1
APOE EPS8L1 HPRT1 BAHCC1 ASIC2 CDC40 EDEM3 FCER1G NUSAP1 ARHGAP35 RHOV DGCR11 AKR1B1 DUSP5 AK2 CACYBP IKBKE ARHGEF3 IL13RA1 RBM6 DPM2 EPPK1 ADCYAP1 COL1A1 AKR1A1
EN1 HNRNPAB AURKA C1QB PWP1 ATP1B2 SSBP2 UTP14A HOMER2 BCLAF1 HTR3B CD44 CACNG4 KLHL21 ZNF148 ACAN KIF2C

Down-regulated or lower (56):
CYP2E1 PPFIBP2 CCL22 BLTP1 TAT TRIB3 NOX1 OXCT1 DAXX PAK6 PRPH TCTN3 PPIA BIRC3 SKIC2 DAPK3 CD3E FHL1 GPX1 ITGA8 CANT1 FAM76A ASB4 CETN3 DKFZP434A062
PIP4K2A YIPF1 IL25 GNL3L CLOCK SYNRG CLEC16A SOS2 DDX47 TEAD3 BBIP1 ICAM3 COPB2 PIK3R4 ETF1 DMAC2 FLII FGF14 EPB41L1 LPGAT1 BLMH BMP7 PCM1 MELK BMAL1
ITGB4 HSPH1 JMJD7 CHL1 EGFR IL12A

Set: CPC004 HT29 6H-BRD-A68930007 (ouabain)-10.0
